# BRD-K55844427_-666_A375_6.0_h_10.0_um

Organism: Homo sapiens
Source: Harmonizome dataset LINCS L1000 CMAP Signatures of Differentially Expressed Genes for Small Molecules
Set type: small molecule perturbation
Association: gene-small molecule associations by differential expression of gene following small molecule perturbation
Measurement: gene expression by L1000 assay

Increased expression (59):
- 1060P11.3
- ADAMDEC1 (ADAM like decysin 1)
- ADIRF (adipogenesis regulatory factor)
- ALDH5A1 (aldehyde dehydrogenase 5 family member A1)
- ATF3 (activating transcription factor 3)
- BID (BH3 interacting domain death agonist)
- BTG2 (BTG anti-proliferation factor 2)
- C6orf62 (chromosome 6 open reading frame 62)
- CA2 (carbonic anhydrase 2)
- CA4 (carbonic anhydrase 4)
- COBLL1 (cordon-bleu WH2 repeat protein like 1)
- CPA3 (carboxypeptidase A3)
- CPE (carboxypeptidase E)
- CXADR (CXADR cell adhesion molecule)
- CXCL2 (C-X-C motif chemokine ligand 2)
- DCN (decorin)
- EGFL6 (EGF like domain multiple 6)
- EGR1 (early growth response 1)
- EPAS1 (endothelial PAS domain protein 1)
- EXPH5 (exophilin 5)
- FABP4 (fatty acid binding protein 4)
- FBP1 (fructose-bisphosphatase 1)
- FEZ1 (fasciculation and elongation protein zeta 1)
- FGFR2 (fibroblast growth factor receptor 2)
- FOS (Fos proto-oncogene, AP-1 transcription factor subunit)
- FOSB (FosB proto-oncogene, AP-1 transcription factor subunit)
- GPM6B (glycoprotein M6B)
- H2AZ2 (H2A.Z variant histone 2)
- HBB (hemoglobin subunit beta)
- HCAR3 (hydroxycarboxylic acid receptor 3)
- HERPUD1 (homocysteine inducible ER protein with ubiquitin like domain 1)
- IGFBP7 (insulin like growth factor binding protein 7)
- IGHM (immunoglobulin heavy constant mu)
- LOC100505650
- MCCC1 (methylcrotonyl-CoA carboxylase subunit 1)
- MS4A12 (membrane spanning 4-domains A12)
- NEBL (nebulette)
- NFKBIA (NFKB inhibitor alpha)
- NR4A1 (nuclear receptor subfamily 4 group A member 1)
- NTRK2 (neurotrophic receptor tyrosine kinase 2)
- OLFM4 (olfactomedin 4)
- ORM1 (orosomucoid 1)
- PAPSS2 (3'-phosphoadenosine 5'-phosphosulfate synthase 2)
- PCK1 (phosphoenolpyruvate carboxykinase 1)
- RAB40B (RAB40B, member RAS oncogene family)
- RGCC (regulator of cell cycle)
- RGS2 (regulator of G protein signaling 2)
- RGS5 (regulator of G protein signaling 5)
- SEMA3C (semaphorin 3C)
- SEMA6A (semaphorin 6A)
- SERPINA1 (serpin family A member 1)
- SGK1 (serum/glucocorticoid regulated kinase 1)
- SIK1 (salt inducible kinase 1)
- SRGN (serglycin)
- ST18 (ST18 C2H2C-type zinc finger transcription factor)
- TTC39A (tetratricopeptide repeat domain 39A)
- UGT2B17 (UDP glucuronosyltransferase family 2 member B17)
- VTCN1 (V-set domain containing T cell activation inhibitor 1)
- ZG16 (zymogen granule protein 16)

Decreased expression (15):
- BAG3 (BAG cochaperone 3)
- CEMIP2 (cell migration inducing hyaluronidase 2)
- CRISP3 (cysteine rich secretory protein 3)
- CYP1B1 (cytochrome P450 family 1 subfamily B member 1)
- DKK1 (dickkopf Wnt signaling pathway inhibitor 1)
- GPRC5A (G protein-coupled receptor class C group 5 member A)
- NPC2 (NPC intracellular cholesterol transporter 2)
- PDGFC (platelet derived growth factor C)
- S100P (S100 calcium binding protein P)
- SERPINB2 (serpin family B member 2)
- SLC16A3 (solute carrier family 16 member 3)
- SLC7A11 (solute carrier family 7 member 11)
- TIMM9 (translocase of inner mitochondrial membrane 9)
- TIPARP (TCDD inducible poly(ADP-ribose) polymerase)
- VGLL4 (vestigial like family member 4)
